tolazamide-2482
Homo sapiens, Harmonizome dataset CMAP Signatures of Differentially Expressed Genes for Small Molecules

Set type: small molecule perturbation
Association: gene-small molecule associations by differential expression of gene following small molecule perturbation
Measurement: gene expression by microarray

Increased expression (97):
SIRT4 QTMAN SLC16A3 OLFML2B EXOSC2 RPL10 ATAT1 LTBP2 NEUROD1 SLC22A5 ATP10A RPL7 FGB PDE11A H4C1 TTLL7 CDC14B RANBP1 RGS3 WHRN IL5RA PDE2A PLEKHG3 CNGB3 ANK3
SEMA6D DAPK3 CLMN LENEP SRSF7 CDH11 ITIH2 FRMD4B DIMT1 SNAPC5 SH2D3A TEF TRGV5 DIO2 CCL27 DNAJC6 THBD ZC3H7B EPS8L1 KLF3 NDST1 MAL MYO6 ZNF695 ABI3BP
WDR25 GOLGA2P5 PSG1 GPR107 ABCA2 PTGER3 KHDRBS3 CFAP410 PDCD6 CABP1 STAB1 SIRPA PPP1R26 ZMIZ2 FN1 TBCD CIB2 TAGLN3 GK2 MLXIPL NTRK2 CAPN9 TANC2 MAPK7 SLN
LEFTY1 TNNT3 CHRNA6 PDE4DIP GNAL BARX1 NCKAP1L PRPH TRMT44 MED25 CNMD PCYT1B APP TCP11L1 COLQ GRM6 PHF3 RARRES2 MTCL2 AREG PAPPA SSH3

Decreased expression (98):
- RNASEL (ribonuclease L)
- SCUBE3 (signal peptide, CUB domain and EGF like domain containing 3)
- TRAPPC14 (trafficking protein particle complex subunit 14)
- ZNF37BP (zinc finger protein 37B, pseudogene)
- ACP6 (acid phosphatase 6, lysophosphatidic)
- P2RY6 (pyrimidinergic receptor P2Y6)
- SPAG1 (sperm associated antigen 1)
- ZNF273 (zinc finger protein 273)
- ZNF747 (zinc finger protein 747)
- OPA3 (outer mitochondrial membrane lipid metabolism regulator OPA3)
- DNAJB2 (DnaJ heat shock protein family (Hsp40) member B2)
- MMP9 (matrix metallopeptidase 9)
- NT5DC3 (5'-nucleotidase domain containing 3)
- MICOS10P1 (MICOS10 pseudogene 1)
- RFXAP (regulatory factor X associated protein)
- KDM5C (lysine demethylase 5C)
- INCENP (inner centromere protein)
- SYCP2 (synaptonemal complex protein 2)
- APOO (apolipoprotein O)
- ZNF345 (zinc finger protein 345)
- OVGP1 (oviductal glycoprotein 1)
- TMEM209 (transmembrane protein 209)
- GTF2I (general transcription factor IIi)
- RNF19A (ring finger protein 19A, RBR E3 ubiquitin protein ligase)
- FLCN (folliculin)
- C1orf56 (chromosome 1 open reading frame 56)
- KCTD20 (potassium channel tetramerization domain containing 20)
- CRY2 (cryptochrome circadian regulator 2)
- PGM3 (phosphoglucomutase 3)
- CCZ1B (CCZ1B vacuolar protein trafficking and biogenesis associated)
- RAB23 (RAB23, member RAS oncogene family)
- PMFBP1 (polyamine modulated factor 1 binding protein 1)
- ZSCAN16 (zinc finger and SCAN domain containing 16)
- A1CF (APOBEC1 complementation factor)
- IPO8 (importin 8)
- AP5S1 (adaptor related protein complex 5 subunit sigma 1)
- PLCD1 (phospholipase C delta 1)
- CLCN2 (chloride voltage-gated channel 2)
- PHACTR4 (phosphatase and actin regulator 4)
- IMPDH1 (inosine monophosphate dehydrogenase 1)
- ANKRD55 (ankyrin repeat domain 55)
- CLSPN (claspin)
- ZNF480 (zinc finger protein 480)
- ZNF134 (zinc finger protein 134)
- DDX31 (DEAD-box helicase 31)
- EFNA3 (ephrin A3)
- AOPEP (aminopeptidase O (putative))
- N4BP2L2-IT2 (N4BPL2 intronic transcript 2)
- EMILIN2 (elastin microfibril interfacer 2)
- TRPV1 (transient receptor potential cation channel subfamily V member 1)
- TAS2R10 (taste 2 receptor member 10)
- PRR7 (proline rich 7, synaptic)
- BTBD2 (BTB domain containing 2)
- STK4 (serine/threonine kinase 4)
- SERPINI2 (serpin family I member 2)
- GPR63 (G protein-coupled receptor 63)
- SGPP1 (sphingosine-1-phosphate phosphatase 1)
- AMDHD2 (amidohydrolase domain containing 2)
- CCDC47 (coiled-coil domain containing 47)
- GUSBP3 (GUSB pseudogene 3)
- FOSB (FosB proto-oncogene, AP-1 transcription factor subunit)
- DZANK1 (double zinc ribbon and ankyrin repeat domains 1)
- ALS2CL (ALS2 C-terminal like)
- SPRING1 (SREBF pathway regulator in golgi 1)
- ADAM15 (ADAM metallopeptidase domain 15)
- ASAP1-IT1 (ASAP1 intronic transcript 1)
- IKZF5 (IKAROS family zinc finger 5)
- TBC1D19 (TBC1 domain family member 19)
- RPL13P5 (ribosomal protein L13 pseudogene 5)
- HMGB3P1 (high mobility group box 3 pseudogene 1)
- APBB1IP (amyloid beta precursor protein binding family B member 1 interacting protein)
- RHOBTB1 (Rho related BTB domain containing 1)
- TOLLIP (toll interacting protein)
- KLF1 (KLF transcription factor 1)
- ZNF428 (zinc finger protein 428)
- LRRC37A3 (leucine rich repeat containing 37 member A3)
- ACTR3B (actin related protein 3B)
- DCAF13 (DDB1 and CUL4 associated factor 13)
- MBTD1 (mbt domain containing 1)
- YY2 (YY2 transcription factor)
- IL11RA (interleukin 11 receptor subunit alpha)
- TEC (tec protein tyrosine kinase)
- TIAM2 (TIAM Rac1 associated GEF 2)
- GSTCD (glutathione S-transferase C-terminal domain containing)
- ERO1B (endoplasmic reticulum oxidoreductase 1 beta)
- NR1D2 (nuclear receptor subfamily 1 group D member 2)
- MREG (melanoregulin)
- GK3 (glycerol kinase 3)
- PDE6H (phosphodiesterase 6H)
- RWDD3 (RWD domain containing 3)
- SGTA (small glutamine rich tetratricopeptide repeat co-chaperone alpha)
- GNA13 (G protein subunit alpha 13)
- RNF122 (ring finger protein 122)
- NSUN6 (NOP2/Sun RNA methyltransferase 6)
- SUZ12P1 (SUZ12 pseudogene 1)
- STAG3L4 (STAG3 cohesin complex component like 4 (pseudogene))
- ARFGAP1 (ARF GTPase activating protein 1)
- SNIP1 (Smad nuclear interacting protein 1)
